Organism: Mus musculus
Source: Enrichr library HDSigDB Mouse 2021
Set type: gene signatures collected for Huntington's disease research
Resource: https://www.hdinhd.org/

Genes (47):
- Abhd5 (abhydrolase domain containing 5)
- Akap7 (A kinase anchor protein 7)
- Ano10 (anoctamin 10)
- Ccnd2 (cyclin D2)
- Clptm1 (cleft lip and palate associated transmembrane protein 1)
- Coa5 (cytochrome C oxidase assembly factor 5)
- Cog6 (component of oligomeric golgi complex 6)
- Cryba4 (crystallin, beta A4)
- Ctnnal1 (catenin alpha like 1)
- Cycs (cytochrome c, somatic)
- Dpp8 (dipeptidylpeptidase 8)
- Dpy30 (dpy-30, histone methyltransferase complex regulatory subunit)
- Fam234a (family with sequence similarity 234, member A)
- Fam76a (family with sequence similarity 76, member A)
- Fbxl22 (F-box and leucine-rich repeat protein 22)
- Fxn (frataxin)
- Galnt1 (polypeptide N-acetylgalactosaminyltransferase 1)
- Gchfr (GTP cyclohydrolase I feedback regulator)
- Ghr (growth hormone receptor)
- Gzmm (granzyme M (lymphocyte met-ase 1))
- Kcne1 (potassium voltage-gated channel, Isk-related subfamily, member 1)
- Kcnip2 (Kv channel-interacting protein 2)
- Kmt5a (lysine methyltransferase 5A)
- LTO1 (ABCE maturation factor)
- Mapkapk3 (mitogen-activated protein kinase-activated protein kinase 3)
- Mapre2 (microtubule-associated protein, RP/EB family, member 2)
- Nacc2 (nucleus accumbens associated 2, BEN and BTB (POZ) domain containing)
- Nutf2 (nuclear transport factor 2)
- Pfkl (phosphofructokinase, liver, B-type)
- Pgap2 (post-GPI attachment to proteins 2)
- Pgm5 (phosphoglucomutase 5)
- Polr2j (polymerase (RNA) II (DNA directed) polypeptide J)
- Prkx (protein kinase, X-linked)
- Psma3 (proteasome subunit alpha 3)
- Rab5a (RAB5A, member RAS oncogene family)
- Rhobtb3 (Rho-related BTB domain containing 3)
- Scube2 (signal peptide, CUB domain, EGF-like 2)
- Sidt2 (SID1 transmembrane family, member 2)
- Snx4 (sorting nexin 4)
- Srl (sarcalumenin)
- Stx7 (syntaxin 7)
- Tbc1d10c (TBC1 domain family, member 10c)
- Tef (thyrotroph embryonic factor)
- Ubap2l (ubiquitin-associated protein 2-like)
- Ulk2 (unc-51 like kinase 2)
- Usp39 (ubiquitin specific peptidase 39)
- Zmiz2 (zinc finger, MIZ-type containing 2)

Gene set: Down-regulated Genes In The Heart Of Dox Treated FRDAkd Vs WT Mice At 3 Wk GSE98790
Study: GSE98790
